Organism: Homo sapiens
Source: Enrichr library LINCS L1000 CRISPR KO Consensus Sigs
Set type: genes differentially expressed after knockdown, knockout, mutation or overexpression of the named gene
Resource: https://maayanlab.cloud/sigcom-lincs/#/Download

Up-regulated or higher (245):
SCG5, RAP1GAP2, EGR1, MX1, TGFA, CHIC2, MSLN, TSPAN13, RGS5, CRP, CYP2C8, MMP7, TES, LY6E, KRT18, PLK2, TPSB2, IL32, SLPI, CCL20, ESR1, TPP2, DNAJA3, GUK1, GPX1,
BEX4, NPIPB3, SERPINB7, BTG2, NR4A1, FOSB, PTK2B, SMURF2, EIF5A, ACSL1, PLIN2, SOD2, UQCR11, ADIRF, SGK1, SCGB2A2, AKAP8, APOD, UBE2L6, CXCL10, ITGA3, TNIK, DLC1, AREG, SPG7,
PTP4A3, CRABP2, MICAL1, ATG2A, CALM3, S100A4, PPP1R15A, RBM47, HSPB8, FHL2, ALB, ATG101, MAGED1, TTC17, CDV3, MT1E, UBR4, ZMYND8, HSPB1, RBP4, REEP1, GALNT6, CDK11A, PRKRIP1, ABCC10,
KRT7, U2AF2, SCNN1A, GPX3, DCLK1, NDUFB7, TXLNA, LYN, ZNF611, PDHX, TNFRSF25, WDR45, CPB1, STK10, SPRY1, FRY, CX3CR1, KLK5, DUSP4, HTRA1, BRD4, ISG15, HOPX, IFI44L, RYBP,
WSB1, CD63, CDH6, IFI6, UROD, PROM1, CTSD, FBXW12, ADGRF5, BMP2, DUSP6, TIMP1, TNS1, RUFY2, C3, KRT14, BST2, CCND2, ATXN7, CCL19, FIS1, ATP8B1, RHOD, LTBR, AZGP1,
TNFSF10, CUX1, ALDH8A1, PLAAT3, FABP4, TSPAN12, PEG10, REXO2, CXCL14, RASSF4, AKAP10, ALOX15B, PLAAT4, RPL10, SCAF4, BHMT2, STK26, SCGB1D2, SHB, FBLN2, AMIGO2, PICALM, PILRB, BCAM, PDGFC,
ANXA3, MX2, MGRN1, CLSTN2, HECA, ASS1, TRIP6, HAUS2, EGR3, TRIO, NPTX2, EIF5, IRF7, GAREM1, SH3BGRL, RNF167, STK38, PPFIA1, MAOB, PRKAR2B, NOTCH2NLA, FBN2, ZNF91, ABCA12, MBP,
SCGB2A1, NPY1R, FLRT3, ZFP36L1, ABLIM3, MTCL1, RND3, CHI3L1, SPRY4, TMEM45A, TPSAB1, CNPY3, ZBTB20, AMOTL2, IRAK1, CDC34, DUSP5, HSPA1A, CCNL1, FXYD6, STX3, FOLR1, WDR13, PKD2, VAMP8,
KRT8, DIP2A, TIMP3, PLEKHM1, ARID1A, NOP2, SETBP1, LDOC1, NAV2, C4BPA, PXDC1, ZNF721, CHPF2, DPT, TSC22D2, IFIT1, PRKCZ, COPS7A, TTC39A, CXCL9, CRYAB, PIP, ATF3, DDX39A, BAZ2B,
ARHGAP29, SPRED2, TIMM17B, FILIP1L, PRR11, KANK1, MT1M, ZNF160, IFI27, TFPI2, LPAR2, PDZD2, APOC1, TNS3, RGS16, ZNF593, SUCO, ADAP2, CFB, ELF4

Down-regulated or lower (248):
TMEM168, STAP1, RPP40, CEACAM5, KRT20, TMEM47, SORD, EPB41L4B, RAB31, AKR1B1, DPYSL3, PLPBP, PDCD4, ACOT7, PPID, PAPSS1, RCAN1, GLUL, ALDH5A1, ANXA1, INHBA, STC1, CCND1, IFITM2, CKB,
TDP1, SLC2A5, GPM6B, GCNT3, ABCG2, SLC14A1, MRPL39, ATP5F1C, CYP1B1, DEFA6, SERPINE2, ADPRM, GALNT12, CHL1, LCP1, RIMBP2, ADK, BMP4, AKT3, CPS1, COL1A2, UQCRC2, B3GNT2, SI, SLC6A8,
RAB23, CFAP20, GPA33, ESD, SELENOF, GJA1, IGFBP2, TMEM231, PITPNC1, SET, KRT81, PCDH9, PRKCA, HSD11B2, TBC1D1, EIF2S3, LOX, SLC22A4, TFRC, BTG1, SAP30, CFAP298, VSNL1, CHAC1, PRPH,
S100A7, PITX1, CSRP2, CCT8, CLCA1, ACTA2, FABP5, CRELD2, DMD, TCEA1, PLIN3, PGD, MARCKS, REG1A, SERPINB3, CSNK2B, DHRS9, MUC2, ACOX2, S100A9, PEX12, ALCAM, MMP10, DUOX2, MAB21L2,
CSTA, KYNU, GSTM3, METRN, PDE4D, DEFA5, CLCA4, CSGALNACT1, HOXB7, ZG16, ZBTB18, AGPAT5, CLNS1A, PLS3, PDE4B, TAF9B, CARMIL1, PLAU, CXCL5, KCNN4, COCH, SELENBP1, CHN1, KRT13, GLO1,
SMARCA1, JAM2, PPP1CB, GMDS, GDI2, SRGN, TMEM14A, GRB7, PCGF2, SERPINB9, DHRS11, PRPSAP1, DAXX, LTF, TPD52L1, PLK1, HLA-DPB1, AK4, XPO7, REG3A, ENPP2, CDH17, YWHAQ, IGFBP1, COL11A1,
AKAP7, SPA17, HLA-DRB1, PLAC8, HEPH, PDLIM1, PSPH, COLEC12, CYTIP, HSPD1, MAL, ASH2L, DLGAP5, HLA-DRA, PRAME, PSAT1, NDP, TMEM158, SELL, WNT5A, SDC2, IK, IRF6, MAGEA3, CEMIP,
FCGBP, ACTB, PSMB3, DSG3, MAP2K6, MUC5B, ACTG2, FABP1, ADGRE1, POPDC3, MMP12, PMP22, CALML4, DKK1, FGFR3, IL15, COL3A1, NUDT21, ID3, HS2ST1, IL1R1, SLC7A11, IL2RG, DRC9, PDIA6,
COL5A2, PPP3CA, ADO, ADM, LRRN3, SRPX, WFDC1, CHPT1, RPS4Y1, DCXR, ACAT2, STAT3, NELL2, ATP10B, CXCL3, ERAP2, NTS, OLFM4, SPAG6, DHRS3, EXOC5, CXADR, SATB2, BIRC5, RPA2,
RARRES1, TM4SF20, CAMK2N1, STAR, KCTD20, NR2F1, MDFIC, CD99, CCR7, CCDC170, POSTN, MS4A1, SRC, EIF1AY, LTBP1, MAN1A1, S100A10, LASP1, RNASET2, FAM171A1, LRP4, PTX3, CREB3L1

Gene set: ADRA1D
